Gene set: BRD-A06784547_MRS 1334_PHH_24.0_h_10.0_um
Species: Homo sapiens
Database: Harmonizome dataset LINCS L1000 CMAP Signatures of Differentially Expressed Genes for Small Molecules
Set type: small molecule perturbation
Association: gene-small molecule associations by differential expression of gene following small molecule perturbation
Measurement: gene expression by L1000 assay

Increased expression (25):
KRT23, CYP1B1, CDK6, FABP4, DDX17, SFRP1, MAGEA6, STIMATE, SST, CHI3L1, SRGN, TFF3, MAGEA3, LSR, MAGEB2, ID4, FAM171A1, SERTAD2, FRY, CRISP3, SFRP4, IGF2BP3, PRTN3, COL10A1, IGFBP2

Decreased expression (53):
1060P11.3, ADD3, ADI1, AKAP1, ANXA5, ASPH, ATP6V0E1, BIN1, C6orf62, CADM1, CCNA2, CD14, CD163, CD52, CERS6, CERT1, CHN1, DAB2, F13A1, F3, FCGBP, FGG, FRAT2, GNG11, GPRC5B,
IGHM, MAOA, MTF2, MYBPC1, MYCBP, NRCAM, NRIP1, NRN1, NUP85, RBP4, RIDA, RNASE6, RPL37A, RPL38, RPS11, RUBCNL, SDC2, SELENOP, SLC27A3, SNRPE, SPINK2, STAB1, TFPI2, TPST2, TRIP6,
VLDLR, YWHAE, ZNF395
